# meglumine-5285

Organism: Homo sapiens
Source: Harmonizome dataset CMAP Signatures of Differentially Expressed Genes for Small Molecules
Set type: small molecule perturbation
Association: gene-small molecule associations by differential expression of gene following small molecule perturbation
Measurement: gene expression by microarray

Increased expression (99):
ABCD1, ACTG2, AGAP2, AKIP1, AP2A2, ARHGAP33, ASF1A, B4GALT6, BCKDHB, BMP1, BTBD7, C1QTNF3, C8ORF60, CASD1, CD82, COCH, CPPED1, DCAF15, DSCAM, EFNA3, EGFR, EML3, EPHA1, EPHB3, ETNK1,
FCHO1, FKBP10, FXR2, H2AX, H2BC4, HCFC1, HDGFL3, HLA-B, HMGN5, HOXC10, IDH2, IFI6, IFIT1, IP6K1, IRF2BP1, JAG2, JRK, KANSL1L, KIAA0485, KMT5A, LSM4, MAP3K4, MAPK14, METTL25B, MMP19,
MTAP, MTNAP1, NAAA, NDE1, NFX1, NKAIN1, NMT1, NPFFR1, OAS1, OGA, OSBPL2, PAOX, PDE4DIP, PGPEP1, PLCG1, PLPPR2, PMS2P3, POLL, PPP3R1, PRKACA, RIPK4, RPL10, RPL7, RTL10, SIN3B,
SLC25A21, SLC4A8, SLC9A8, SPTAN1, STK10, STX2, SUGP2, SUPT6H, SUZ12P1, SYNJ2, TAP1, TBC1D1, TCF7, TEAD3, TIMM44, TMEM63A, TMPRSS3, TP53I11, TRIM2, TRIM25, UTP18, WIZ, ZBTB48, ZNF747

Decreased expression (99):
- ADAM15 (ADAM metallopeptidase domain 15)
- ANKEF1 (ankyrin repeat and EF-hand domain containing 1)
- ANXA2P3 (annexin A2 pseudogene 3)
- ARHGEF10L (Rho guanine nucleotide exchange factor 10 like)
- BPGM (bisphosphoglycerate mutase)
- BPHL (biphenyl hydrolase like)
- CALCOCO1 (calcium binding and coiled-coil domain 1)
- CAMTA2 (calmodulin binding transcription activator 2)
- CAPG (capping actin protein, gelsolin like)
- CAPN15 (calpain 15)
- CBX7 (chromobox 7)
- CCS (copper chaperone for superoxide dismutase)
- CEBPG (CCAAT enhancer binding protein gamma)
- CEP97 (centrosomal protein 97)
- CLK1 (CDC like kinase 1)
- COQ3 (coenzyme Q3, methyltransferase)
- CPSF7 (cleavage and polyadenylation specific factor 7)
- CSTPP1 (centriolar satellite-associated tubulin polyglutamylase complex regulator 1)
- DDIT3 (DNA damage inducible transcript 3)
- DDX6 (DEAD-box helicase 6)
- DENND1A (DENN domain containing 1A)
- DLEU2 (deleted in lymphocytic leukemia 2)
- DUSP22 (dual specificity phosphatase 22)
- DZANK1 (double zinc ribbon and ankyrin repeat domains 1)
- EFHD1 (EF-hand domain family member D1)
- ELP3 (elongator acetyltransferase complex subunit 3)
- FSD1 (fibronectin type III and SPRY domain containing 1)
- FYCO1 (FYVE and coiled-coil domain autophagy adaptor 1)
- GATB (glutamyl-tRNA amidotransferase subunit B)
- GNE (glucosamine (UDP-N-acetyl)-2-epimerase/N-acetylmannosamine kinase)
- GNL1 (G protein nucleolar 1)
- GRAMD2B (GRAM domain containing 2B)
- GUCY1B2 (guanylate cyclase 1 soluble subunit beta 2 (pseudogene))
- H1-3 (H1.3 linker histone, cluster member)
- H2AC18 (H2A clustered histone 18)
- HIRIP3 (HIRA interacting protein 3)
- IDI2-AS1 (IDI2 antisense RNA 1)
- IGF2BP2 (insulin like growth factor 2 mRNA binding protein 2)
- KCNN4 (potassium calcium-activated channel subfamily N member 4)
- KRT13 (keratin 13)
- MAP3K2 (mitogen-activated protein kinase kinase kinase 2)
- MED15 (mediator complex subunit 15)
- MEIS2 (Meis homeobox 2)
- MSX1 (msh homeobox 1)
- NDRG1 (N-myc downstream regulated 1)
- NPY1R (neuropeptide Y receptor Y1)
- NR1H2 (nuclear receptor subfamily 1 group H member 2)
- NT5DC2 (5'-nucleotidase domain containing 2)
- NUDT2 (nudix hydrolase 2)
- NUDT6 (nudix hydrolase 6)
- PAFAH1B2 (platelet activating factor acetylhydrolase 1b catalytic subunit 2)
- PIGZ (phosphatidylinositol glycan anchor biosynthesis class Z (Gwada blood group))
- PILRB (paired immunoglobin like type 2 receptor beta)
- PIN1 (peptidylprolyl cis/trans isomerase, NIMA-interacting 1)
- PLCXD1 (phosphatidylinositol specific phospholipase C X domain containing 1)
- PLD3 (phospholipase D family member 3)
- PLEKHA1 (pleckstrin homology domain containing A1)
- PPIP5K1 (diphosphoinositol pentakisphosphate kinase 1)
- PPP1R3C (protein phosphatase 1 regulatory subunit 3C)
- PRICKLE3 (prickle planar cell polarity protein 3)
- PTK6 (protein tyrosine kinase 6)
- PTOV1 (PTOV1 extended AT-hook containing adaptor protein)
- PYGL (glycogen phosphorylase L)
- RAB17 (RAB17, member RAS oncogene family)
- RCOR3 (REST corepressor 3)
- RFTN1 (raftlin, lipid raft linker 1)
- RIN2 (Ras and Rab interactor 2)
- RINT1 (RAD50 interactor 1)
- RNASEL (ribonuclease L)
- RNF123 (ring finger protein 123)
- RPL23AP7 (ribosomal protein L23a pseudogene 7)
- SEMA4D (semaphorin 4D)
- SLC35C1 (solute carrier family 35 member C1)
- SLC35F6 (solute carrier family 35 member F6)
- SLC9D1 (solute carrier family 9 member D1)
- SMA4
- SMU1 (SMU1 DNA replication regulator and spliceosomal factor)
- SNIP1 (Smad nuclear interacting protein 1)
- SPIDR (scaffold protein involved in DNA repair)
- SQOR (sulfide quinone oxidoreductase)
- STAG3L1 (STAG3 cohesin complex component like 1 (pseudogene))
- STK16 (serine/threonine kinase 16)
- TEDC2 (tubulin epsilon and delta complex 2)
- THAP7 (THAP domain containing 7)
- TRMT2A (tRNA methyltransferase 2A)
- TUBA3C (tubulin alpha 3c)
- TXLNG (taxilin gamma)
- UBE2D4 (ubiquitin conjugating enzyme E2 D4)
- USP36 (ubiquitin specific peptidase 36)
- VPS33A (VPS33A core subunit of CORVET and HOPS complexes)
- WDR46 (WD repeat domain 46)
- YEATS2 (YEATS domain containing 2)
- YJU2 (YJU2 splicing factor homolog)
- ZNF329 (zinc finger protein 329)
- ZNF35 (zinc finger protein 35)
- ZNF492 (zinc finger protein 492)
- ZNF639 (zinc finger protein 639)
- ZNF665 (zinc finger protein 665)
- ZNF767P (zinc finger family member 767, pseudogene)
